# Erlotinib_NCI-H1792

Organism: Homo sapiens
Source: Harmonizome dataset Tahoe Therapeutics Tahoe 100M Perturbation Atlas
Set type: drug perturbation
Association: gene-drug perturbation associations by differential expression of gene following drug perturbation
Measurement: gene expression by RNA-seq

Erlotinib perturbation in NCI-H1792 cell line (Tahoe Therapeutics)

Increased expression (100):
PDE4D, RBMS3, CXCL8, GBE1, GPRC5A, HSP90AB1, EFNA5, ANXA1, TAS2R14, AKAP12, AKAP9, CD44, AGAP1, USP34, GPHN, NHS, UACA, PRELID2, KCNMA1, NAV2, SEC31A, FNDC3B, PTPRR, ANO6, TMSB4X,
DLG1, ATXN1, TMTC2, NBAS, MAML2, NCOA7, TBC1D5, SCFD1, FAM13A, LRRC49, GOLGB1, MYOF, SLC41A2, TRIO, NUS1, ASCC3, RPS24, RPLP0, ZCCHC7, MON2, GPC6, RACK1, ZSWIM6, TXNRD1, RUNX1,
ZBTB20, ZNF638, RB1CC1, BZW1, FER, BCAS3, EXOC6B, EXOC4, LIMCH1, MAGI2, LDHA, DENND1A, FBXL13, GMDS, VPS13B, TBC1D22A, HERC4, HSPD1, RARB, CACNA2D3, ALCAM, NBEAL1, PTPRM, MIB1, RPS6,
ANKIB1, SEPTIN9, BIRC3, MBD5, IL1RAP, BPTF, TAF1D, MYO9A, ITPR2, PHF3, ARHGAP24, KMT2C, HIVEP2, PTPRK, PTGS2, EXT1, SMAD3, XRN1, UTRN, RPS12, GNGT1, SPIDR, HDAC9, FOSB, AHR

Decreased expression (100):
- TMSB10 (thymosin beta 10)
- GAPDH (glyceraldehyde-3-phosphate dehydrogenase)
- MT2A (metallothionein 2A)
- NDRG1 (N-myc downstream regulated 1)
- PTMA (prothymosin alpha)
- LOX (lysyl oxidase)
- IGFBP3 (insulin like growth factor binding protein 3)
- WSB1 (WD repeat and SOCS box containing 1)
- HIF1A (hypoxia inducible factor 1 subunit alpha)
- NRP1 (neuropilin 1)
- FN1 (fibronectin 1)
- RBPJ (recombination signal binding protein for immunoglobulin kappa J region)
- PTPN12 (protein tyrosine phosphatase non-receptor type 12)
- STC1 (stanniocalcin 1)
- HMGA2 (high mobility group AT-hook 2)
- FTL (ferritin light chain)
- GLCCI1 (glucocorticoid induced 1)
- PHLDA1 (pleckstrin homology like domain family A member 1)
- ITGA2 (integrin subunit alpha 2)
- ERO1A (endoplasmic reticulum oxidoreductase 1 alpha)
- PABPC1 (poly(A) binding protein cytoplasmic 1)
- TIMP1 (TIMP metallopeptidase inhibitor 1)
- MAP4K4 (mitogen-activated protein kinase kinase kinase kinase 4)
- LMAN1 (lectin, mannose binding 1)
- UBE2H (ubiquitin conjugating enzyme E2 H)
- ITGB1 (integrin subunit beta 1)
- HSP90B1 (heat shock protein 90 beta family member 1)
- EGR1 (early growth response 1)
- ABCA1 (ATP binding cassette subfamily A member 1)
- WDR45B (WD repeat domain 45B)
- ZEB2 (zinc finger E-box binding homeobox 2)
- ENO2 (enolase 2)
- RAB27B (RAB27B, member RAS oncogene family)
- HMGA1 (high mobility group AT-hook 1)
- P4HB (prolyl 4-hydroxylase subunit beta)
- SERPINE1 (serpin family E member 1)
- OXSR1 (oxidative stress responsive kinase 1)
- TGM2 (transglutaminase 2)
- CD55 (CD55 molecule (Cromer blood group))
- UBR5 (ubiquitin protein ligase E3 component n-recognin 5)
- SPRED2 (sprouty related EVH1 domain containing 2)
- B4GALT5 (beta-1,4-galactosyltransferase 5)
- NUMB (NUMB endocytic adaptor protein)
- SMURF1 (SMAD specific E3 ubiquitin protein ligase 1)
- WAC (WW domain containing adaptor with coiled-coil)
- PLAUR (plasminogen activator, urokinase receptor)
- SS18 (SS18 subunit of BAF chromatin remodeling complex)
- KPNB1 (karyopherin subunit beta 1)
- CSGALNACT1 (chondroitin sulfate N-acetylgalactosaminyltransferase 1)
- PPFIBP1 (PPFIB scaffold protein 1)
- IFI6 (interferon alpha inducible protein 6)
- TFPI2 (tissue factor pathway inhibitor 2)
- RAB7A (RAB7A, member RAS oncogene family)
- WASF2 (WASP family member 2)
- S100A6 (S100 calcium binding protein A6)
- RAB6A (RAB6A, member RAS oncogene family)
- SPAG9 (sperm associated antigen 9)
- GNB1 (G protein subunit beta 1)
- CALR (calreticulin)
- HILPDA (hypoxia inducible lipid droplet associated)
- ITCH (itchy E3 ubiquitin protein ligase)
- RAP1B (RAP1B, member of RAS oncogene family)
- SOX4 (SRY-box transcription factor 4)
- KTN1 (kinectin 1)
- RPS19 (ribosomal protein S19)
- MTSS1 (MTSS I-BAR domain containing 1)
- GRB10 (growth factor receptor bound protein 10)
- FTH1 (ferritin heavy chain 1)
- CA12 (carbonic anhydrase 12)
- PARP8 (poly(ADP-ribose) polymerase family member 8)
- HLA-B (major histocompatibility complex, class I, B)
- MYO1B (myosin IB)
- KMT2E (lysine methyltransferase 2E (inactive))
- MYO10 (myosin X)
- RAB1A (RAB1A, member RAS oncogene family)
- RICTOR (RPTOR independent companion of MTOR complex 2)
- H1-0 (H1.0 linker histone)
- MAP2K1 (mitogen-activated protein kinase kinase 1)
- CTNND1 (catenin delta 1)
- TINAGL1 (tubulointerstitial nephritis antigen like 1)
- PGK1 (phosphoglycerate kinase 1)
- RIOK3 (RIO kinase 3)
- ITGB3 (integrin subunit beta 3)
- NPEPPS (aminopeptidase puromycin sensitive)
- SNX9 (sorting nexin 9)
- DDX17 (DEAD-box helicase 17)
- ARID4B (AT-rich interaction domain 4B)
- BMPR2 (bone morphogenetic protein receptor type 2)
- FOXO3 (forkhead box O3)
- SEMA3A (semaphorin 3A)
- SETD5 (SET domain containing 5)
- PAFAH1B1 (platelet activating factor acetylhydrolase 1b regulatory subunit 1)
- NR3C1 (nuclear receptor subfamily 3 group C member 1)
- AFF4 (ALF transcription elongation factor 4)
- GPAT3 (glycerol-3-phosphate acyltransferase 3)
- B2M (beta-2-microglobulin)
- ARL4C (ARF like GTPase 4C)
- CDCP1 (CUB domain containing protein 1)
- RAI1 (retinoic acid induced 1)
- POLD4 (DNA polymerase delta 4, accessory subunit)
